Fumaric acid_CHP-212
Homo sapiens, Harmonizome dataset Tahoe Therapeutics Tahoe 100M Perturbation Atlas

Fumaric acid perturbation in CHP-212 cell line (Tahoe Therapeutics)

Set type: drug perturbation
Association: gene-drug perturbation associations by differential expression of gene following drug perturbation
Measurement: gene expression by RNA-seq

Increased expression (100):
FAM13A, CRH, MYH9, MSI2, SRRM2, PTPRK, KDM3A, MAP3K1, HNRNPU, PRKAR1A, LPIN1, SLC6A6, COL1A1, HELZ, MYCN, FXR1, THSD4, AKAP12, SEPTIN2, TNIP1, UBR5, TRIO, ZMIZ1, FNDC3B, WDR45B,
LOC112694756, RPL3, NONO, LIMCH1, PTMA, BRD4, DDIT4, EEF2, AOPEP, NUMA1, CCNY, RPL19, SSBP3, NCOR2, CEP250, DDX42, APP, UBE2O, HNRNPA1, NUFIP2, GNG2, FNBP1, FUS, PPFIBP1, PSD3,
ARHGAP9, LSAMP, GNA13, AFDN, ADAMTS9, TBX2, RPL23, TNFRSF10B, CASC3, COL18A1, ADGRG6, NOLC1, MYH10, SEPTIN9, RAD21, SCG2, HMGB2, RPL35A, CABIN1, CNBP, PHIP, NFE2L1, H3-3B, NRG1, PIAS2,
RPL4, USP9X, HNRNPA2B1, MMP2, EIF3E, ADAR, KIRREL1, NDRG1, PLAT, TUBB, ASPM, AFF4, CDH10, HLA-C, SON, SUPT6H, COLEC11, MIDEAS, CADM1, ZFC3H1, CNOT2, USP36, CENPF, RLIM, MDM2

Decreased expression (100):
GAPDH, DDX1, VCL, HSP90B1, ZSWIM6, IGF2, HSPA5, P4HB, HSP90AA1, VMP1, GBE1, MCL1, LPP, PDIA3, SYT1, JMJD1C, LINGO2, TPM1, FN1, VIM, CANX, TTC17, DPH6, BCAS3, TIMP3,
PDE4D, LIMS1, ASH1L, RPS23, EGR1, EIF3A, FNDC3A, PDLIM5, N4BP2L2, RPS15, MBD5, POTEF, SCD, TIMP2, GATA3, RPLP1, RPL31, MBNL1, TLE4, UNC5C, SLC38A2, MYO1E, GOLGB1, RAB7A, TNRC6B,
EFNA5, HSPD1, ACTG1, GOLGA4, KTN1, TPT1, PNRC1, PITPNC1, LGR5, EXT1, PAPOLA, BPTF, SCAF11, IARS1, ZNF638, LIMA1, CD36, PLPP1, NBEAL1, KDM2A, CUX1, BLZF1, SQSTM1, GLCCI1, DSTN,
PTEN, ADGRB3, CDC42BPA, ANKHD1, TMTC2, NFE2L2, ZBTB20, IMMP2L, RAB3GAP2, TPM4, ADAMTS1, CEP350, DNAJC3, RPLP2, MEIS2, PRKRIP1, GPC6, JPT1, RPS5, PRKCA, EIF5B, DEK, AKAP9, AHR, MYO9A
